BD-39-KG21_1uM
Homo sapiens, Harmonizome dataset NIBR DRUG-seq U2OS MoA Box Gene Expression Profiles

Dose=1uM, Selegiline, MAO-B Inhibitors targeting MAOB (Novartis, 26757)

Link: https://pubchem.ncbi.nlm.nih.gov/compound/26757
Set type: drug perturbation
Association: gene-drug perturbation associations by differential expression of gene following drug perturbation
Measurement: gene expression by RNA-seq

Increased expression (30):
UQCR11, TMEM258, POLR2L, NDUFA9, TMSB10, UBA52, RPLP2, MT1E, IFI27L2, CISD3, RPL38, FAU, MYL12B, COX5B, RPS10, RPLP1, GSTO1, LAGE3, RPS29, RPS21, GGT1, C12orf57, UQCRQ, RPS15, DDTL,
NDUFA2, RPS16, GSTP1, RPS27, PFDN5

Decreased expression (19):
MYL6, PPDPF, LRRC37B, NFKBIA, PMEPA1, RPL11, TNIP2, SFSWAP, ITGA5, SF3B6, DNAJC11, ST6GALNAC6, CCNJL, PKM, FAF2, ACTN4, SAMD11, ZNF740, USP7
